Gene list: LJP006 MDAMB231 3H-CGP-60474-3.33
Species: Homo sapiens
Database: Enrichr library LINCS L1000 Chem Pert
Set type: genes differentially expressed after treatment with a drug or compound
Resource: https://clue.io/

Up-regulated or higher (38):
GPX3, MAGEA12, AEBP1, FAR2, COL3A1, ARL3, RBP1, HLA-DPB1, SPAG4, HLTF, HS3ST3A1, JAM3, GALNT12, TUSC3, CYFIP2, MAGEA6, MAGEA3, SULF1, TMEM47, QPRT, HDGFL3, ANK3, ST6GAL1, SEL1L3, IFITM1,
FKBP1B, FBN1, ITGAV, RASGRP1, PECR, ASPN, HLA-DPA1, VWA5A, ITM2C, MUC16, UCP2, HLA-DMB, LTBP1

Down-regulated or lower (132):
- ADM (adrenomedullin)
- ADO (2-aminoethanethiol dioxygenase)
- ADRB2 (adrenoceptor beta 2)
- AHR (aryl hydrocarbon receptor)
- AQP3 (aquaporin 3 (Gill blood group))
- AREG (amphiregulin)
- ARF6 (ARF GTPase 6)
- ARL4A (ARF like GTPase 4A)
- ARL4C (ARF like GTPase 4C)
- ATF3 (activating transcription factor 3)
- AURKA (aurora kinase A)
- BAG3 (BAG cochaperone 3)
- BAG5 (BAG cochaperone 5)
- BMP4 (bone morphogenetic protein 4)
- BTG1 (BTG anti-proliferation factor 1)
- CCN1 (cellular communication network factor 1)
- CCNF (cyclin F)
- CD24 (CD24 molecule)
- CD55 (CD55 molecule (Cromer blood group))
- CDC25A (cell division cycle 25A)
- CDC42EP4 (CDC42 effector protein 4)
- CDCA4 (cell division cycle associated 4)
- CDK5R1 (cyclin dependent kinase 5 regulatory subunit 1)
- CEBPB (CCAAT enhancer binding protein beta)
- CHERP (calcium homeostasis endoplasmic reticulum protein)
- CITED2 (Cbp/p300 interacting transactivator with ED-rich tail 2)
- CXCL8 (C-X-C motif chemokine ligand 8)
- CXCR4 (C-X-C motif chemokine receptor 4)
- CYP1B1 (cytochrome P450 family 1 subfamily B member 1)
- DDIT4 (DNA damage inducible transcript 4)
- DKK1 (dickkopf Wnt signaling pathway inhibitor 1)
- DST (dystonin)
- DUSP2 (dual specificity phosphatase 2)
- DUSP4 (dual specificity phosphatase 4)
- DUSP5 (dual specificity phosphatase 5)
- DUSP6 (dual specificity phosphatase 6)
- DUSP7 (dual specificity phosphatase 7)
- EGR2 (early growth response 2)
- ENC1 (ectodermal-neural cortex 1)
- EPHA2 (EPH receptor A2)
- ETS2 (ETS proto-oncogene 2, transcription factor)
- F3 (coagulation factor III, tissue factor)
- FASTKD5 (FASTK mitochondrial RNA regulator 5)
- FEM1C (fem-1 homolog C)
- FN1 (fibronectin 1)
- FOSL1 (FOS like 1, AP-1 transcription factor subunit)
- GADD45B (growth arrest and DNA damage inducible beta)
- GEM (GTP binding protein overexpressed in skeletal muscle)
- GPRC5A (G protein-coupled receptor class C group 5 member A)
- GSPT2 (G1 to S phase transition 2)
- HBEGF (heparin binding EGF like growth factor)
- HES1 (hes family bHLH transcription factor 1)
- ID1 (inhibitor of DNA binding 1)
- IER2 (immediate early response 2)
- IER3 (immediate early response 3)
- IER5 (immediate early response 5)
- IRS2 (insulin receptor substrate 2)
- ISG20L2 (interferon stimulated exonuclease gene 20 like 2)
- JMJD6 (jumonji domain containing 6, arginine demethylase and lysine hydroxylase)
- JUN (Jun proto-oncogene, AP-1 transcription factor subunit)
- JUND (JunD proto-oncogene, AP-1 transcription factor subunit)
- KLF10 (KLF transcription factor 10)
- KLF2 (KLF transcription factor 2)
- KLF4 (KLF transcription factor 4)
- KLF6 (KLF transcription factor 6)
- KLHL21 (kelch like family member 21)
- KRT14 (keratin 14)
- KRT6B (keratin 6B)
- LDLR (low density lipoprotein receptor)
- LTF (lactotransferrin)
- MAFB (MAF bZIP transcription factor B)
- MAFF (MAF bZIP transcription factor F)
- MALL (mal, T cell differentiation protein like)
- MCL1 (MCL1 apoptosis regulator, BCL2 family member)
- MED17 (mediator complex subunit 17)
- MYBL1 (MYB proto-oncogene like 1)
- MYC (MYC proto-oncogene, bHLH transcription factor)
- NAMPT (nicotinamide phosphoribosyltransferase)
- NET1 (neuroepithelial cell transforming 1)
- NFIL3 (nuclear factor, interleukin 3 regulated)
- NFKBIA (NFKB inhibitor alpha)
- NR4A2 (nuclear receptor subfamily 4 group A member 2)
- NRG1 (neuregulin 1)
- NRIP1 (nuclear receptor interacting protein 1)
- NRN1 (neuritin 1)
- NTRK2 (neurotrophic receptor tyrosine kinase 2)
- NUP62 (nucleoporin 62)
- PHLDA1 (pleckstrin homology like domain family A member 1)
- PLK2 (polo like kinase 2)
- PPIF (peptidylprolyl isomerase F)
- PPP1R15A (protein phosphatase 1 regulatory subunit 15A)
- PTGDS (prostaglandin D2 synthase)
- PTGER4 (prostaglandin E receptor 4)
- RAP2B (RAP2B, member of RAS oncogene family)
- RBM15 (RNA binding motif protein 15)
- RND3 (Rho family GTPase 3)
- RRAS2 (RAS related 2)
- S100A8 (S100 calcium binding protein A8)
- SDC4 (syndecan 4)
- SERPINB2 (serpin family B member 2)
- SERPINB5 (serpin family B member 5)
- SERTAD2 (SERTA domain containing 2)
- SGK1 (serum/glucocorticoid regulated kinase 1)
- SIK1 (salt inducible kinase 1)
- SLC19A2 (solute carrier family 19 member 2)
- SLC20A1 (solute carrier family 20 member 1)
- SLC30A1 (solute carrier family 30 member 1)
- SLC31A2 (solute carrier family 31 member 2)
- SMAD7 (SMAD family member 7)
- SNAI2 (snail family transcriptional repressor 2)
- SOX9 (SRY-box transcription factor 9)
- SPRY2 (sprouty RTK signaling antagonist 2)
- SUV39H1 (SUV39H1 histone lysine methyltransferase)
- TBP (TATA-box binding protein)
- TENT5A (terminal nucleotidyltransferase 5A)
- TFAP2C (transcription factor AP-2 gamma)
- THBS1 (thrombospondin 1)
- TIPARP (TCDD inducible poly(ADP-ribose) polymerase)
- TMEM70 (transmembrane protein 70)
- TOB2 (transducer of ERBB2, 2)
- TSC22D2 (TSC22 domain family member 2)
- TUBB4B (tubulin beta 4B class IVb)
- UAP1 (UDP-N-acetylglucosamine pyrophosphorylase 1)
- VCPKMT (valosin containing protein lysine methyltransferase)
- VEGFA (vascular endothelial growth factor A)
- WEE1 (WEE1 G2 checkpoint kinase)
- XBP1 (X-box binding protein 1)
- YRDC (yrdC N6-threonylcarbamoyltransferase domain containing)
- ZCCHC2 (zinc finger CCHC-type containing 2)
- ZFAND5 (zinc finger AN1-type containing 5)
- ZFP36L1 (ZFP36 like 1 zinc finger CCCH-type)
- ZFP36L2 (ZFP36 like 2 zinc finger CCCH-type)
